# PF-06260933_SW 1088

Organism: Homo sapiens
Source: Harmonizome dataset Tahoe Therapeutics Tahoe 100M Perturbation Atlas
Set type: drug perturbation
Association: gene-drug perturbation associations by differential expression of gene following drug perturbation
Measurement: gene expression by RNA-seq

PF-06260933 perturbation in SW 1088 cell line (Tahoe Therapeutics)

Increased expression (100):
HLA-B, VEGFA, TGFBI, IL6, HSP90AA1, B2M, CD44, MT2A, EGFR, LRRFIP1, COL5A1, EEF2, PRELID2, CALR, IGFBP7, HSP90AB1, GOLGB1, AKAP9, ZC3HAV1, PRRC2C, ABL2, FLNA, INTS6, LDHA, MBNL1,
LOXL2, OPTN, MBD5, ACTG1, SRRM2, CST3, PPFIBP1, FTL, KYNU, ZSWIM6, SAMD4A, NCOR2, FHIT, HNRNPH1, BACE2, BPTF, ZBTB20, EIF4H, BASP1, GSE1, ENO1, TMED9, APLP2, NEDD4, SF3B1,
CALD1, PLOD2, ANKRD17, RAPGEF6, MYO10, ARID5B, BNIP3, HNRNPC, MAML2, COL6A2, ZCCHC7, OS9, ANO6, FTO, HSPA8, PJA2, ARHGEF10, ZMIZ1, KMT2C, BBS9, SEC62, FAM53C, DKK3, GBP2, MTERF1,
EIF5B, PDIA6, SND1, NUCB2, LYSMD3, VEGFC, DSCAM, COL7A1, UMAD1, MBNL2, PLEC, FRMD4A, BDP1, CSF1, ALK, IL6ST, RPS8, GALNT2, USO1, PGM3, GLS2, GFPT2, CSNK1A1, JPH2, SERPINE2

Decreased expression (100):
- IGFBP3 (insulin like growth factor binding protein 3)
- HSPA5 (heat shock protein family A (Hsp70) member 5)
- ERO1A (endoplasmic reticulum oxidoreductase 1 alpha)
- COL1A1 (collagen type I alpha 1 chain)
- COL1A2 (collagen type I alpha 2 chain)
- LOC112694756 (uncharaterized LOC112694756)
- SERPINE1 (serpin family E member 1)
- POTEF (POTE ankyrin domain family member F)
- KMT2E (lysine methyltransferase 2E (inactive))
- TOP2A (DNA topoisomerase II alpha)
- MAP1B (microtubule associated protein 1B)
- FN1 (fibronectin 1)
- ERRFI1 (ERBB receptor feedback inhibitor 1)
- CXCL8 (C-X-C motif chemokine ligand 8)
- NDRG1 (N-myc downstream regulated 1)
- VIM (vimentin)
- F3 (coagulation factor III, tissue factor)
- NAMPT (nicotinamide phosphoribosyltransferase)
- HIP1 (huntingtin interacting protein 1)
- LOX (lysyl oxidase)
- PGK1 (phosphoglycerate kinase 1)
- ASPH (aspartate beta-hydroxylase)
- PKM (pyruvate kinase M1/2)
- AHNAK (AHNAK nucleoprotein)
- PTMA (prothymosin alpha)
- DDX17 (DEAD-box helicase 17)
- HP1BP3 (heterochromatin protein 1 binding protein 3)
- ANLN (anillin, actin binding protein)
- ZNF292 (zinc finger protein 292)
- SEPTIN7 (septin 7)
- ANXA2 (annexin A2)
- ITGA3 (integrin subunit alpha 3)
- DCBLD2 (discoidin, CUB and LCCL domain containing 2)
- MEF2A (myocyte enhancer factor 2A)
- RYBP (RING1 and YY1 binding protein)
- PFN1 (profilin 1)
- HYCC1 (hyccin PI4KA lipid kinase complex subunit 1)
- MED13L (mediator complex subunit 13L)
- PDPK1 (3-phosphoinositide dependent protein kinase 1)
- RBM39 (RNA binding motif protein 39)
- SPAG9 (sperm associated antigen 9)
- ATP13A3 (ATPase 13A3)
- MARCKS (myristoylated alanine rich protein kinase C substrate)
- ELL2 (elongation factor for RNA polymerase II 2)
- RNF145 (ring finger protein 145)
- CAV1 (caveolin 1)
- ITM2B (integral membrane protein 2B)
- KLF7 (KLF transcription factor 7)
- S100A10 (S100 calcium binding protein A10)
- PTPN12 (protein tyrosine phosphatase non-receptor type 12)
- CAPZA1 (capping actin protein of muscle Z-line subunit alpha 1)
- RLF (RLF zinc finger)
- PAG1 (phosphoprotein membrane anchor with glycosphingolipid microdomains 1)
- NUP58 (nucleoporin 58)
- ARL6IP1 (ARL6 interacting reticulophagy regulator 1)
- TPM1 (tropomyosin 1)
- CENPF (centromere protein F)
- NUCKS1 (nuclear casein kinase and cyclin dependent kinase substrate 1)
- PRSS23 (serine protease 23)
- RTN4 (reticulon 4)
- TMEM158 (transmembrane protein 158)
- WDR45B (WD repeat domain 45B)
- ANKRD11 (ankyrin repeat domain 11)
- ANXA5 (annexin A5)
- JMJD1C (jumonji domain containing 1C)
- TRIO (trio Rho guanine nucleotide exchange factor)
- GNB1 (G protein subunit beta 1)
- SCD (stearoyl-CoA desaturase)
- RBPJ (recombination signal binding protein for immunoglobulin kappa J region)
- TMEM123 (transmembrane protein 123)
- ACBD3 (acyl-CoA binding domain containing 3)
- CD109 (CD109 molecule)
- PTBP2 (polypyrimidine tract binding protein 2)
- ANKRD37 (ankyrin repeat domain 37)
- XPO1 (exportin 1)
- RSRC2 (arginine and serine rich coiled-coil 2)
- GLG1 (golgi glycoprotein 1)
- PHLDA1 (pleckstrin homology like domain family A member 1)
- HNRNPD (heterogeneous nuclear ribonucleoprotein D)
- MARCHF6 (membrane associated ring-CH-type finger 6)
- GAPDH (glyceraldehyde-3-phosphate dehydrogenase)
- UGCG (UDP-glucose ceramide glucosyltransferase)
- PRRC1 (proline rich coiled-coil 1)
- CDC27 (cell division cycle 27)
- MKLN1 (muskelin 1)
- WDFY2 (WD repeat and FYVE domain containing 2)
- KDM3A (lysine demethylase 3A)
- ZNF395 (zinc finger protein 395)
- KPNB1 (karyopherin subunit beta 1)
- PRKCA (protein kinase C alpha)
- SMC4 (structural maintenance of chromosomes 4)
- GNAS (GNAS complex locus)
- TFG (trafficking from ER to golgi regulator)
- TAGLN2 (transgelin 2)
- STRN3 (striatin 3)
- SLC39A14 (solute carrier family 39 member 14)
- KHDRBS1 (KH RNA binding domain containing, signal transduction associated 1)
- SYNE2 (spectrin repeat containing nuclear envelope protein 2)
- PHIP (PHIP subunit of CUL4-Ring ligase complex)
- FAF1 (Fas associated factor 1)
